Organism: Homo sapiens
Source: Enrichr library SysMyo Muscle Gene Sets
Set type: genes differentially expressed in disease samples or models against controls
Resource: http://sys-myo.rhcloud.com/

Up-regulated or higher (207):
NOTCH2, CLIC1, LAMB1, PLPP5, GOLM1, CMTR2, PAG1, PEG10, MYO1B, CRISPLD1, EPB41L3, HNMT, FGL2, IFT52, DPY19L3, ZWINT, SH3BGRL, JAM2, CTHRC1, SAMHD1, CLCN5, COL6A6, PTGFRN, TMEM14A, COL5A1,
SLC2A10, SPRED1, MYH3, KCTD12, IFI16, GLMP, HTRA1, PXYLP1, GXYLT2, CAPN6, FRMD4B, RP11-156E6.1, CHN1, ZEB2, COL3A1, BBOF1, SPARC, CD99, SHTN1, COL15A1, TMEM123, SGCE, ZNF521, PGRMC1, SSR2,
PRTFDC1, GLT8D2, C3, ABRACL, MYL5, PELI1, SNAI2, PABPC3, PCDHB14, CXCL12, GLT8D1, PROS1, NIPSNAP3A, PCOLCE, SAT1, RGL1, DMXL2, LASP1, KCTD3, VCAM1, SEPTIN11, PARVA, CD302, ZNF738, NPNT,
BTG3, TSPYL4, ANKRD50, SSR1, PLK2, RBBP8, OLFML2B, SOWAHC, LGMN, MPEG1, EFHC1, CHRNA1, MRC1, CRYBG1, MYD88, SLC30A7, TENM1, COL5A2, CASP6, VASH2, AIF1, TMEM267, PABIR2, MYH8, LY96,
BEX4, COL1A2, ZNF329, GNB4, TP53I3, GASK1B, RGS2, SFT2D2, VGLL3, ZNF217, SERINC5, OGN, ACTL6A, FMO1, C1R, OLFML1, CD44, TMEM200A, MCUB, TTC8, RNASE6, COL6A3, ITM2B, IGF1, MAP3K1,
OSTC, TRIQK, SOX11, CFI, BCL10, UBTD2, COL1A1, CCDC80, TUBA1A, CTSK, TMSB10, THBS2, RAB8B, IGSF10, CFAP20, TRMT5, ENPP2, ECM2, ELK3, MS4A6A, NNMT, DCLK1, ZNF260, TMEM45A, COLEC12,
TSHZ3, SPIN1, PLP1, SRPX, NID2, ADCY7, GALNT7, PDGFRA, SLC44A1, MEST, AHR, CTSO, TCEAL8, TENT5A, MXRA5, ACER3, MARCKS, FRMD6, LRRC17, MMP2, SGPP1, MEGF10, CASP4, CELF2, CMTM6,
PPIP5K2, FZD10, SIDT2, IL33, FMR1, TANC2, ATP6AP2, LUM, PON2, PCDH18, TSPAN6, ASPN, FAT1, TCEAL9, GPM6B, TMEM243, SGMS1, GUSB, DPT, UBE2L6, TCF7L2, PLAGL1, ADPGK, RP11-382A20.3, CHSY1,
RECK, GIMAP2, GPR137B, TUSC3, TTC28, WWTR1, ACAP2

Set: MGS411 Human child male DMD v healthy GSE38417
Study: GSE38417
